Gene set: CPC006 MCF7 24H-curcubitacin i-10.0
Species: Homo sapiens
Database: Enrichr library LINCS L1000 Chem Pert
Set type: genes differentially expressed after treatment with a drug or compound
Resource: https://clue.io/

Up-regulated or higher (201):
CHRNG APOE PLXNA1 ACAP1 AP2S1 ACTL7B ANKRA2 GRN TANK CPA4 ZDHHC11 COL8A2 NUP62 SLC25A13 DICER1 C11orf71 C5 ASMTL CBLL1 SMC1A HMX1 CAPZA2 CRCP ACTG1 AKR1B1
MBNL1 ESR1 TAF4 PAX4 POU5F1P4 LOXL1 TSKU XPNPEP1 UBE2C IKBKB SOX11 LYRM1 CCDC59 AMACR ANP32A CSF3R AIMP2 DMAC2L CSPG5 FOXC2 CACNG4 CFH UBQLN2 EIF2S2 CDHR1
HFE MPIG6B RFC2 AASS BAG4 CTBS TCERG1 CAT ADO DYNC2LI1 PPM1G GATA1 CTBP1 PKP3 SNCA C11ORF48 TRIM13 NALF1 CD99 SYK CCDC25 CDH3 FLAD1 CCL25 RPA2
MCUR1 HEMK1 PSIP1 PPARG EIF5B PTK2B ACTL8 CCR9 CD44 HRC CYLD ARID5A EPB41L2 GRK3 ABCA1 TMEM258 HNRNPAB DUX1 REEP5 FBXL12 PIGB GNL3L PMM2 CHST10 ARHGEF3
CCR3 MAIP1 ADH5 DAPK1 DDX11 CCDC106 HDGFL3 DDX18 ACOX3 EDDM3A ADCYAP1 CHRNA4 DLGAP2 PLCE1 BRCC3 VWA7 FOXRED2 STIMATE SH3BP5 JPT2 BCLAF1 STXBP2 EDEM3 DNAH9 BNC2
EPOR ARHGEF10 GNS DKK3 COX16 C2CD2L ASRGL1 HEY1 NUSAP1 CELF3 ADRA2A ACACA PRCP MPC2 KRT5 DYNLT1 DR1 CNTNAP2 LAP3 IKBKE FAM149B1 ARIH2 KXD1 CBX3 GUCY1B1
OTULINL CNTN1 HSD17B11 DCAF10 ELP3 CDH10 CPPED1 NOX4 CACNG5 ITGAV CPSF6 CCNG2 ERLIN1 BTN3A3 BLVRB TBC1D1 AK2 CD52 ANKRD17 GRID2 CRTC3 BAP1 HNF4G ALDOB ATRAID
EFNB2 CPD CEP76 MVB12B DCAF6 FGF5 PUDP BCAN BUB1 EIF1B ASB4 ITGB3BP TAOK1 ENDOU C2CD5 CHRNA9 CRY2 CALU HSPH1 APEH SYNGR3 KIF18B ATP5F1D CROCC DHX15
CDH15

Down-regulated or lower (231):
DAPK3, ACOX1, GMNN, CD80, ETF1, NRSN2, CTNNA1, ASB1, CCR4, CALM1, ASMT, ARHGAP28, NRCAM, DBN1, DNASE2, GGA3, MAPK9, ATM, WDR83OS, ARL6IP4, EFCAB14, ERG28, COCH, RRN3, COX7A2,
CAPN9, CDS2, AMD1, CHRNE, BTN3A1, CYP1A1, DYRK1B, CASK, WIPF2, ALDOC, CLPP, DEGS1, GAS7, DICER1, CREBBP, GABPB1, CACNG2, DNAJC9, TOR1A, HNRNPC, MSH6, DDX27, ATXN7L1, ANK2, PLXND1,
FBRS, CHRDL1, BBS10, BAZ2A, ARHGAP35, ADAM3A, RETREG1, C2CD2, KYAT3, CD86, CACNG1, AKAP13, CXCL2, AMH, IKBKB, CCT5, GNB5, FOLH1, TRAM2, ACKR4, DENND1B, GRK3, FBXO11, GPD2, DVL2,
BCL6, ELAVL1, LRRC41, KCNK5, CD164, WASF3, PSME1, TAF1, IFT81, CASP10, FLAD1, RETREG2, GOLGB1, ASAP3, DUSP7, ANAPC5, CPNE3, PIP4K2B, CBLB, TRAPPC6A, CD24, CLIC4, ITGB6, COPB2, GUCY1A2,
ARL1, AFF1, BRD3, CAPN3, COX7B, CCDC91, RAB31, DUSP3, BMP1, ALAD, FZD7, APAF1, CD4, PRMT8, HIF1A, ARHGDIB, ANKRD13C-DT, GPATCH3, ATP8B4, LSR, AGGF1, CLCNKB, STAT5B, AANAT, CDH18,
FYN, TAOK2, ANXA2, IGFBP1, QKI, GZMK, CLSTN1, CMA1, CDK2, GINS3, H2AC6, ST3GAL5, RPL39L, HPCA, DCAKD, GNPAT, CES3, GPR161, APOE, KLK13, KBTBD11, ARHGEF12, NIBAN1, CDC16, HESX1,
GPRC5B, H2AC4, ADGRA2, ADAM5, CR2, GNAS, ITGB5, KIFBP, TBC1D13, APPBP2, GML, ACTR5, KPLCE, MBTPS1, MGRN1, FLJ11292, NAXD, FKBP1A, ACTB, EGFR, CAPNS1, BBLN, CRYBB1, PTGER4, PAK4,
ASB8, AAMP, DIMT1, GAR1, ADGRG1, NRTN, POP4, CDHR5, TIMM17B, GNG3, MYL9, OXCT1, FXYD3, CA12, GFI1B, NENF, ATP9A, CADM4, BABAM2, AKTIP, DPP4, PRUNE1, NOTCH1, CYP2C9, KLHL22,
CD7, DHX9, CDK2AP1, RUNX1-IT1, BCAR3, GRIK3, CAPRIN1, NALF2, ARMC8, RAB27A, CASQ2, ADCY9, DNAJA2, ANKHD1, CLEC5A, CMPK1, ANKRD12, CENPA, MYO10, CD3G, LPCAT4, CNOT4, TGFBR2, IKBKE, SACK1E,
CRK, KCNN4, ATP2A3, CNOT3, LBR, CNOT8
